Silenced gene: FAM171B
Species: Homo sapiens
Database: CM4AI KOLF21J CRISPRi Gene Perturbation Atlas, Harmonizome

Up-regulated genes (228):
ZNF492, POTEF, MSC, ZAR1L, EFCAB5, MLANA, IRAK1, ELF4, PDE6G, CHRM1, GJC2, ICAM4, SLC46A3, CPN2, PHF24, NRN1, IL2RA, FNDC8, IL4, GPR83, RBP4, DNAAF6, FAM237B, PPP1R37, GLT1D1,
PPP1R3G, LHX2, NANOS2, FRMD4B, CLDN34, OR56B2, ZNF556, CALML5, ICAM5, DYTN, GIMAP4, CD53, CDK2, ARID4B, CD19, MROH2A, LRRD1, SRL, CASD1, ADRA1B, FAM228A, PRAP1, SLC35F4, HNF1B, SPACA9,
CCDC17, CCL5, LOC124900192, TSR1, AGXT2, SLC15A2, RNF112, TPH1, FGF6, PCDHAC2, AADACL3, KTN1, PRPH, CSH2, MMP28, CHTF8, MPI, LAMP3, LTBP2, VPS50, AKAP14, AP2A1, TAS2R10, ACSF3, H3C3,
NMUR2, YARS2, BRD10, CSMD3, FOXQ1, LIME1, CRCP, ULBP1, FADS6, COXFA4L2, GLUD2, STARD6, EGFL6, DGCR6, CYP27B1, ZNF17, PCGF1, FAM81B, DOCK4, CSTF3, MMP3, RNF113B, TBX20, BMS1, SPDYE11,
RUFY3, SPEM1, TGM3, FIMP1, AKR1D1, C2CD4D, MC5R, RPL23, NDP, SGCG, GMNC, HYOU1, NPPC, RAB24, DHH, MRLN, SEPTIN12, H2BC5, CHI3L1, ERAS, SMIM35, FAM90A26, PGBD4, SPEM2, DDX60L,
CIROZ, GAL3ST2, UCN, SP7, GPR55, WDR97, ADAM7, BCO1, TOR1B, TEX48, CLCA4, CLTRN, FSHR, SPMAP1, MBNL1, LURAP1L, PARP14, LCTL, IQCN, PPAT, C2orf78, MAP9, NIM1K, PDYN, HES7,
GJA4, ABCA10, DMRT1, APLN, MEI1, NOS3, CSF1, GALNT3, CHADL, C2orf66, EGLN1, CARD16, AOC1, PFKM, ODAPH, MOBP, TSPAN16, TAS2R1, CIB4, TEX29, UFM1, C8orf74, ZNF648, KIAA1755, ALDH3B2,
RPH3AL, TRIM4, ADGRE5, KIF19, LRRC71, TNFRSF14, EZHIP, KCMF1, PSD2, PIK3CA, C4BPB, TAS2R46, BCAN, PSG6, GSC, ZC3H11B, TNNT1, TMPRSS11A, CES4A, UNC45B, TRIM74, C2CD4A, B3GNT9, FOXR1, ITPKA,
IL33, LOC124901449, ACR, UBE2U, LYPD6, PNOC, FAM178B, GSKIP, CST4, VMO1, TMCO2, SLC7A13, HIPK1, GPR150, CRIPTO, AGR3, HBP1, TYROBP, LAPTM5, PRB1, CAB39L, NRROS, GALNT5, TCAIM, GYPE,
RANBP3L, FCRL5, PLA2G1B
